Organism: Homo sapiens
Source: Enrichr library SysMyo Muscle Gene Sets
Set type: genes differentially expressed in disease samples or models against controls
Resource: http://sys-myo.rhcloud.com/

Up-regulated or higher (300):
STYXL2, MGP, TACSTD2, ANO5, ANTXR2, CSF2RB, ADCY9, TMEM170B, DUSP13B, PTPN3, CTRB1, ENPP3, KLHL30, TECRL, CALCRL, 1810011O10RIK, CORO6, 2610528A11RIK, NPRL3, GDF15, KCNJ2, FAM114A2, HPGD, CP, USP17LA,
NDRG4, MYH7, KIF1B, BAIAP2L1, SPRR2A3, SCARNA13, SYNPO2L, CXCL5, UPK1B, FBXO32, TMEM140, NT5DC3, DUSP4, CASQ1, MAPRE3, PGAM2, SPART, ATP1A2, LRRC39, MASP1, ENO2, TSPYL2, MIR27B, JPH1, SDR39U1,
PGPEP1, RAB3A, 4833427G06RIK, USP20, TMPRSS11F, PTGS2, RNF128, HAS1, NR4A1, DYSF, NRAP, SV2B, C3AR1, BEX1, ABLIM1, MACC1, ATP1B1, HTRA3, 3110057O12RIK, PLAUR, BNIP3, PAPPA, PI15, VMN2R69, HAVCR2,
GPR146, UGDH, MSS51, TIGIT, SERPINB9B, CD53, FST, SELP, MIR24-1, ZBTB20, GALNT6, SPRR2H, CMBL, COL10A1, NAIP1, COX8BP, MIR206, SESN1, CTNNAL1, CLCF1, USP2, MYOG, TMOD1, SLC44A4, SLC16A4,
SLC8B1, CD28, ANXA8, SMPX, DUSP3, SFRP4, RCAN2, 4833403I15RIK, PDK2, EDA2R, TRDN, TAMALIN, GADD45A, VMN1R43, SFRP2, TMEM182, BMP4, CSF2RBP1, CKM, LANCL3, KLHL31, PLIN2, SNX32, SRL, LMO7,
1700008I05RIK, PPBP, CAR5B, B4GALT1, SORBS2, RDH5, PTPRE, AKAP6, TRDJ1, CTNS, TTN, ARHGAP18, PRKAA2, PRXL2A, ERICH6, KIDINS220, DAAM2, KLHL41, SRGAP3, MXRA8, SPHK1, CFH, WNT9A, HAGHL, TRIM72,
ART1, PLA2G7, USP17LE, SPRR1B, ADSS1, ASB1, SEMA7A, PRR9, MYOM1, MYL6B, NPTX1, CD69, SERPINB1A, ANKRD12, CH25H, SLA, HSPB2, PIM1, LRRC32, SGCD, ETFRF1, SERPINB6B, AMPD3, GCNT1, MTMR1,
XIRP1, PTPN22, MIR23B, PLK3, CHCHD10, HJV, NEB, HBEGF, RDH10, THSD7A, MYPN, AQP5, NAV2, EREG, KLHL40, AVPR1A, PERP, ACAD11, SPRY1, ERBB3, HSD3B7, MSLN, DHRS11, FRMPD1, TNFRSF10B,
PEX11A, CAVIN4, ZFP52, MIR133B, MIR568, ATP2A1, SMYD1, GM16516, TCP11L2, MAFK, LGR6, ARHGDIB, LMOD3, 1700034E13RIK, DPEP1, TXNIP, GM14137, PTGR2, TBC1D23, ATP6V0D2, NOX4, CD36, SH3BP5, SERPINB9E, LOXL4,
LCE1G, ZFP758, MYLK2, LDB3, KRT8, EPHA4, APOBEC2, H2BC4, RHOB, MIR31, GPRC5C, TMEM150A, KCTD9, ELL2, FYB1, CRABP2, AU018091, TXLNB, TGFBR2, PRL2C5, ALPK2, MYLK4, TINAGL1, ADAM8, STAC3,
MYOM2, FKBP14, ATOSB, SUOX, TMEM38A, PYGM, DAPK2, KLHL28, MYH1, GJB4, RAP2C, NMNAT2, THBD, HERC3, FGF7, BCL2L1, PLCD1, TCEAL1, NMRK2, ETFBKMT, DEPTOR, SERPINB2, HTR7, AHNAK2, ZRSR2P1,
CACNA1S, BC025446, 9930013L23RIK, KDM7A, ABCA8B, DCUN1D3, ITGB6, NGF, LPIN1, GM11149, NPY4R, GM6280, ALDH3A1, TMX4, HSPB7, MAF, ZBTB18, F11R, ASPN, ETL4, CXCR6, NDRG2, TGM2, ITGB8, OLR1

Gene set: MGS293 C2c12 myoblast overexpression miR1 v control GSE26764
Study: GSE26764
